Lithocholic Acid-74 uM in DMSO-Rat-Primary rat hepatocytes-1d
Rattus norvegicus, Enrichr library DrugMatrix

Set type: genes differentially expressed in rat or human cells and tissues after a compound
Resource: https://ntp.niehs.nih.gov/drugmatrix/

Up-regulated or higher (248):
A2m, Abcb11, Abcf2, Abhd2, Acaa2, Adh1c, Adora3, Adprs, Ahcy, Akr1a1, Akr1c14, Alb, Ap1ar, Ap2m1, Arfrp1, Arih1, Arl6ip5, Tat, Atp5mc3, Atp6v0b, Baat, Blzf1, Brd2, C18h18orf32, C3,
Cad, Canx, Cavin3, Ccng1, Cdc42, Cdkn1a, Cfi, Chac1, Cisd1, Cisd3, Cks2, Clp1, Clpx, Cmbl, Cops4, Cox5a, Cp, Creld2, Ctdsp1, Cth, Cuta, Cxcl1, Cxcl10, Cyp26b1, Cyp2c22,
Cyp51, Degs1, Depp1, Dlc1, Dnajb9, Dnajc3, Dohh, Dpp4, Dusp2, Eef1b2, Ehd1, Ei24, Eif2s1, Eif2s2, Eif3g, Eif4a1, Eif5, Emc3, Emc6, Enc1, Etf1, Fam111a, Fam32a, Fam98a, Fbxw11,
Fetub, Fgb, Fkbp11, Gadd45a, Gar1, Gda, Glod5, Glyatl2, Gspt1, Gtpbp2, Hadhb, Herpud1, Hmga2, Hmgcs1, Hp, HSD3B, Hspa5, Hspb8, Ibsp, Ifrd1, Isg20l1, Isyna1, Itgb1bp1, Itih3, Itpa,
Jagn1, Jpt2, Kansl2, Kat2b, Kcna2, Kdelr2, Klc1, Pnp, Lamtor1, Larp4b, LOC679725, Lsm5, Lypla2, Mag, Maml3, Manf, Map2k5, Mgst1, Mogs, Mrps18b, Mtor, Nap1l4, Ndel1, Nek7, Nherf1,
Nit1, Nme1, Nop58, Nploc4, Nr0b2, Ntmt1, Nupr1, Odc1, Oser1, Osgin1, P4hb, Pabir1, Pbld1, Pdia3, Pdia4, Pdrg1, Pelo, Phlda3, Plk2, Pmm2, Pmp22, Pmvk, Pnpla2, Polr1h, Polr2i,
Popdc2, Ppa1, Ppm1b, Ppp2ca, Ppp3r1, Prps1, Psat1, Psma5, Psma6, Psmb3, Psmb4, Psmd2, Psme4, Ptpn11, Pts, Pttg1ip, Rab11a, Rab5if, Rbbp6, Rbm10, Rcl1, Rexo2, RGD1563521, RGD1565157, Rheb,
Rnase4, Rnasek, Rnf10, Rpl23, Rpl32, Rps11, Rps15, Rps17, Rps20, Rps5, Rps8, Rraga, Rrp7a, Sar1b, Sars1, Sdc2, Sdf2l1, Sec11a, Sec22b, Sec23b, Serp1, Serpina3m, Sert1, Sertad1, Shfl,
Sigmar1, Slc3a2, Smad5, Smim14, Sod2, Spcs3, Srm, Ssna1, Ssr2, Ssr3, Stard10, Stat3, Stbd1, Stmp1, Stradb, Sult1a1, Sumo3, Syvn1, Tacr1, Tatdn2, Tfrc, Tmbim6, Tmed10, Tmed2, Tmed9,
Tmem150a, Tmem248, Tmem41a, Tmem97, Tnfrsf12a, Tprg1l, Tsku, Tst, Ttc1, Ube2b, Ube2g2, Ube2z, Use1, Uso1, Usp3, Utp3, Vdac2, Xpo1, Ypel3, Yrdc, Ywhag, Zfp598, Zwint

Down-regulated or lower (352):
Acadl, Acta1, Acta2, Adi1, Adm, Adss2, Adtrp, Auh, Agrn, Aifm1, Ak3, Alcam, Anp32a, Anpep, Anxa5, Apcs, Apoa2, Apoc1, Apoe, Arap1, Arl6, Armc10, Asgr1, Atp5f1a, Atp5f1c,
Atp5pb, Babam1, Babam2, Bcap31, Bex3, Bkgd, Bmp1, Bnip3l, Bri3, Bsg, Btf3, C13h1orf115, C1h11orf58, C2, C4bpb, C9, Ca3, Calm3, Camk1, Cav1, Ccl2, Ccni, Cd1d1, Cd276, Cd63,
Cdh1, Cdh17, Cfl1, Chmp5, Churc1, Cib1, Cideb, Clu, Cnp, Col18a1, Comt, Cox7a2l, Cpb2, Cpne3, Cr1l, Crot, Cstb, Ctsf, Ctsl, Cxcl9, Cyb5a, Cycs, Cyp2c6, Cyp2e1, Cyp3a18,
Dars1, Dcakd, Ddx39a, Dio3, Dnajc8, Dnpep, Dram2, Dsp, Dstn, Dusp3, Dync1i2, Dynll1, Dynlt3, Ebpl, Echdc2, Eci3, Eef2, Egln1, Egln3, Eif3a, Eif4e2, Emc10, Enpep, Ephx1, Esam,
Esd, Ethe1, F10, F5, Fads3, Fam162a, Fam91a1, Fkbp1a, Flna, Furin, G0s2, Galnt2, Gbe1, Gclc, Gdi2, Glmp, Glul, Gpm6a, Gpnmb, Gpx2, Grn, Gsta2, Gstm1, Gsta3, Gstp1, Gstt3,
Gusb, Hacd2, Hadh, Havcr1, Hikeshi, Hmgn1, Hmgn3, Hmox1, Hnrnpa1, Hnrnpk, Hnrnpm, Hprt1, Hrg, Hsd17b6, Hspa8, Hspe1, Id2, Id3, Il1rap, Ilk, Itih4, Itm2c, Klf6, Kpna3, Lamp1,
Lamp2, Ldhal1, Lgals3, Lgals3bp, Lhpp, Lipc, LOC100910973, LOC120101643, LOC685548, Lrpap1, Lsr, Ltap1, Lyplal1, Manba, Maob, Marcksl1, Mat2b, Memo1, Mfge8, Mgat4b, Mif, Mpnd, Mrpl17, Mrpl18, Mrpl27,
Mrpl32, Mrpl9, Mrps33, Msrb1, Mst1, Mtarc2, Mtch2, Myh9, Ndrg1, Ndufb5, Ndufb7, Nedd4, Net1, Nfe2l2, Ninj1, Nipsnap1, Nipsnap3a, Nisch, Nlgn2, Nnt, Npc2, Npm1, Nqo1, Nr1h3, Nrep,
Orm1, Ostf1, Oxa1l, Park7, Pcbp1, Pdk1, Pdlim1, Pdlim5, Perp, Pfdn5, Pgam1, Pgap6, Pgk1, Pgls, Pip4p2, Plaat3, Plat, Plbd2, Plcg1, Plin3, Pmpca, Pnrc1, Polr2f, Pon2, Ppfibp1,
Ppp2cb, Ppp2r1b, Prdx1, Prdx2, Prdx4, Prelid1, Prkra, Prph, Psma4, Psmb10, Psmb9, Psmc1, Psme1, Psme2, Ptgr1, Pum3, Pyroxd2, Rack1, Rarres2, Rbbp7, Rbm3, Rbm39, Rbp1, Rcbtb2, Reln,
Resf1, RGD1561181, RGD1564906, Rhoc, Rnaset2, Rnf128, Rnf130, Rnf7, Rnls, Rnpep, Rpl10a, Rpl12, Rpl39, Rpl6, Rps19, Rps3a, Rps6, Rpsa, Rras, S100a16, Sae1, Sdcbp, Sdf4, Sdhb, Selenbp1,
Selenof, Selenoh, Selenow, Serpina10, Serpina3c, Serpinb9, Serping1, Sft2d2, Sh3bgr, Skap2, Skic8, Slc12a7, Slc16a3, Slc22a1, Slc22a18, Slc25a3, Slc2a1, Slc39a4, Slc39a8, Slc40a1, Slc48a1, Slc66a3, Smox, Smpd1, Snrpel1,
Snw1, Snx5, Sorbs2, Sox4, Spp2, Sptbn1, Sqor, Srd5a1, Stap2, Stmn1, Suclg1, Swi5, Sypl1, Tagln, Tagln2, Tceal8, Tceal9, Tecpr1, Tes, Tgm2, Tln1, Tm4sf4, Tmem147, Tmem176a, Tmem183a,
Tmem256, Tmem50a, Tpm4, Tpt1, Trak2, Tram1, Tsc22d1, Tspan3, Ttyh3, Txn1, Txndc12, Uap1l1, Ugp2, UGT1A6, Urah, Urod, Vdac3, Vmp1, Vps9d1, Wdr1, Wfdc2, Xpo7, Yipf1, Yme1l1, Ythdf3,
Zfand6
